Organism: Homo sapiens
Source: Enrichr library LINCS L1000 Chem Pert
Set type: genes differentially expressed after treatment with a drug or compound
Resource: https://clue.io/

Up-regulated or higher (108):
ACAT2 ADAM20 ADAMTS13 AIF1 AKAP8L AKR1C1 ALDH3B1 AMN ANK2 ANKLE2 AOX1 AQP4 ARHGDIA ARID4B ATP2A3 B3GALT1 BTRC CCDC106 CCNF CD40 CD84 CDC14B CDC25B CDH6 CHRD
CHRNA3 CLN3 COL1A1 CSHL1 CYP2R1 CYSLTR2 DDX19A DOCK9 ERG28 ETV1 FAM184A FASTKD2 FN1 FUT9 GNA11 GPER1 GUCY1B2 HBS1L HNF4A HSPG2 HSPH1 HUS1 IDH1 IDH2 IFT122
IFT81 IGHM INHBE IPPK IQCK ISG20 KCNH6 KCNJ9 KDELR3 KDM6A KIAA0509 KIAA0753 KLK10 KLK2 KNG1 KPNB1 KRT31 KRT33A KRT7 MEAK7 MELK MISP MPC2 MYO9B NCKAP1
NOTCH1 NPEPL1 NPRL2 NRXN2 NTS NUDT7 NUP214 NUP98 NXT1 PDHX PDLIM2 PGM1 PRKAR1B PRPF40A PSME4 PTK2B RAB11B RANBP2 REEP4 RGS5 SOX11 SPAG4 SPAG7 TASL TCF12
TCF3 TLK1 TM4SF5 TMED10 TNFRSF4 WNT7A WSB2 ZNF287

Down-regulated or lower (66):
DDX28, PLK1, CACNG4, CHD8, ATG3, HSPG2, AP3D1, KIAA0319L, SHTN1, DPP4, SLC5A6, ASRGL1, CEP131, RBMS1, CEND1, APEH, KEL, ACVR1B, LOX, BCR, NQO1, CACNB1, CDKN2D, STUM, C11orf71,
TCERG1, ASAP2, DKC1, ADD3, LCK, RENBP, FAM234B, CCKBR, OTOF, GAPDH, COX7A2, MARS1, THAP11, ACSF2, MIS18A, ECPAS, AKT1, ALDH7A1, ATP6V0A1, HCG4, CNIH1, POP4, ARHGAP25, ACSBG1, CCL18,
EIF3M, RNMT, COX7B, MBNL1, HEY1, CPNE6, YJU2, KNG1, PRR16, LOC644450, PAGR1, PNLIPRP2, GRID2, GRN, MAP3K3, DPT

Gene set: CPC013 SKB 24H-c8273-10.0
